# CPC009 A375 6H-5-nonyloxytryptamine-10.0

Organism: Homo sapiens
Source: Enrichr library LINCS L1000 Chem Pert
Set type: genes differentially expressed after treatment with a drug or compound
Resource: https://clue.io/

Up-regulated or higher (79):
- AAMDC (adipogenesis associated Mth938 domain containing)
- ADCY3 (adenylate cyclase 3)
- ADCY9 (adenylate cyclase 9)
- ADH5 (alcohol dehydrogenase 5 (class III), chi polypeptide)
- AFF1 (ALF transcription elongation factor 1)
- ALOX5AP (arachidonate 5-lipoxygenase activating protein)
- ARID5B (AT-rich interaction domain 5B)
- ASRGL1 (asparaginase and isoaspartyl peptidase 1)
- ATP1A1 (ATPase Na+/K+ transporting subunit alpha 1)
- ATP6V0E1 (ATPase H+ transporting V0 subunit e1)
- ATP6V1C1 (ATPase H+ transporting V1 subunit C1)
- ATXN10 (ataxin 10)
- C2CD5 (C2 calcium dependent domain containing 5)
- C5 (complement C5)
- CARMIL1 (capping protein regulator and myosin 1 linker 1)
- CAV1 (caveolin 1)
- CBFA2T2 (CBFA2/RUNX1 partner transcriptional co-repressor 2)
- CCHCR1 (coiled-coil alpha-helical rod protein 1)
- CCL25 (C-C motif chemokine ligand 25)
- CIZ1 (CDKN1A interacting zinc finger protein 1)
- CLTA (clathrin light chain A)
- CTRB2 (chymotrypsinogen B2)
- DHX9 (DExH-box helicase 9)
- DNAH9 (dynein axonemal heavy chain 9)
- DSG2 (desmoglein 2)
- DTNA (dystrobrevin alpha)
- EDA (ectodysplasin A)
- EDA2R (ectodysplasin A2 receptor)
- EP400 (E1A binding protein p400)
- ETF1 (eukaryotic translation termination factor 1)
- FZD3 (frizzled class receptor 3)
- GUF1 (GTP binding elongation factor GUF1)
- HAVCR1 (hepatitis A virus cellular receptor 1)
- HFE (homeostatic iron regulator)
- HSD17B11 (hydroxysteroid 17-beta dehydrogenase 11)
- IGF1R (insulin like growth factor 1 receptor)
- ITCH (itchy E3 ubiquitin protein ligase)
- JPT2 (Jupiter microtubule associated homolog 2)
- KBTBD2 (kelch repeat and BTB domain containing 2)
- KCNMA1 (potassium calcium-activated channel subfamily M alpha 1)
- KDM3A (lysine demethylase 3A)
- LAP3 (leucine aminopeptidase 3)
- NABP1 (nucleic acid binding protein 1)
- NOTCH1 (notch receptor 1)
- NPEPL1 (aminopeptidase like 1)
- NPTN (neuroplastin)
- NR2E3 (nuclear receptor subfamily 2 group E member 3)
- NRSN2 (neurensin 2)
- NRTN (neurturin)
- NUP214 (nucleoporin 214)
- OR10J1 (olfactory receptor family 10 subfamily J member 1)
- OR1D2 (olfactory receptor family 1 subfamily D member 2)
- OXA1L (OXA1L mitochondrial inner membrane insertase)
- PCBD1 (pterin-4 alpha-carbinolamine dehydratase 1)
- PHKB (phosphorylase kinase regulatory subunit beta)
- PLXDC1 (plexin domain containing 1)
- PPFIBP2 (PPFIB scaffold protein 2)
- PPID (peptidylprolyl isomerase D)
- PPP1R14B (protein phosphatase 1 regulatory inhibitor subunit 14B)
- PSAP (prosaposin)
- PSMB5 (proteasome 20S subunit beta 5)
- PVR (PVR cell adhesion molecule)
- RFPL2 (ret finger protein like 2)
- RFX1 (regulatory factor X1)
- RGS5 (regulator of G protein signaling 5)
- RREB1 (ras responsive element binding protein 1)
- SRC (SRC proto-oncogene, non-receptor tyrosine kinase)
- TANC2 (tetratricopeptide repeat, ankyrin repeat and coiled-coil containing 2)
- TBC1D1 (TBC1 domain family member 1)
- TMCO1 (transmembrane and coiled-coil domains 1)
- TMEM132A (transmembrane protein 132A)
- UTP14A (UTP14A small subunit processome component)
- WSB2 (WD repeat and SOCS box containing 2)
- XK (X-linked Kx blood group antigen, Kell and VPS13A binding protein)
- ZNF148 (zinc finger protein 148)
- ZWILCH (zwilch kinetochore protein)
- ZWINT (ZW10 interacting kinetochore protein)
- ZXDB (zinc finger X-linked duplicated B)
- ZXDC (ZXD family zinc finger C)

Down-regulated or lower (42):
ABCC6, ABCC8, AOX1, ARHGAP25, ATP6V0E1, ATRX, AURKA, B3GALT2, BABAM2, BCLAF1, BEND5, CAPN10, CENPC, COL10A1, COL11A1, CPNE6, DDOST, DFFB, ELSPBP1, EML3, EPRS1, FXR2, GATA3, GNAQ, HLA-DMA,
ITGB3, POLR1HASP, POP4, TLE1, ZNF839, ZNF84, ZNF93, ZNHIT1, ZNRF4, ZP2, ZPBP, ZRSR2, ZSCAN12, ZSCAN16, ZYX, ZZEF1, ZZZ3
